Organism: Mus musculus
Source: Enrichr library RNAseq Automatic GEO Signatures Mouse
Set type: genes differentially expressed between conditions of a GEO RNA-seq study

Up-regulated or higher (250):
3110021N24RIK, 4930523C07Rik, Abi3bp, AC139131.1, Acaca, Acss3, Adam3, Adhfe1, Adrb3, Agbl3, Agmo, Akap7, Aldh2, Aldh6a1, Amn1, Amy1, Angpt1, Ankef1, Ankrd12, Ankrd29, Apcdd1, Aptx, Ar, Por, Arhgap24,
Baiap2l2, BC035947, BC067074, Bcl2, Blcap, Bmp8b, Btbd8, C2, Ccdc174, Ccdc62, Celsr2, Ces1d, Ces1f, Cfd, Chdh, Chrna5, Chst15, Clybl, Cped1, Cpne2, Crls1, Csnk2a1-ps3, Cyp2e1, D3Ertd751e, Dcst2,
Cr2, Dennd2d, Dhdh, Dido1, Dlec1, Dock11, Dtwd1, Ebf1, Eci3, Eepd1, Eif4e3, Eif4ebp1, Eml5, Erbb4, Ermard, Eva1c, F3, Fam120c, Fam13a, Fbxo45, Fdft1, Fggy, Fign, Fmo1, Fnbp1,
Fry, Fzd1, Galnt2, Ganc, Garre1, Gata6, Gm14391, Gm14416, Gm14421, Gm2058, Gm2316, Gm28661, Gm36378, GM43518, Gm8813, Gm9920, Gm9978, Gprasp1, Gpx3, Gsta4, Gulp1, Gvin2, Hibch, Hoxa7, Ifngr1,
Il17rb, Inca1, Inpp1, Irs2, Ivd, Ivns1abp, Jade1, Kat2b, Kcna1, Kcnq4, Kctd21, Kiz, Klf15, Klhdc7a, Klhl2, Kmt2e, Lama3, Lgals12, Lhfpl4, Map7d3, Mapk1ip1, Ebf3, Mblac2, Meis2, Met,
Mier3, Mipol1, Morn2, Mr1, Mrpl47, Mrps35, mt-Cytb, mt-Nd5, Mturn, Mycl, N4bp2l1, Nabp1, Ncor1, Ndufa5, Negr1, Net1, Nnat, Nol3, Nrbp2, Nrg4, Osbpl1a, Papss2, Parp16, Pcf11, Pcgf2,
Pck1, Pde1a, Pde3b, Pdha1, Pfkfb1, Phka2, Pnisr, Podn, Pogk, Ppargc1a, Ppil4, Ppl, Ppm1b, Ppp1r9a, Prdm9, Prex2, Prkaa1, Proca1, Prr5l, Ptpn14, Ptpn21, Ptprd, Pwwp2a, Pygb, Pygl,
R3hdm2, Rad9b, Ralgapa2, Rbbp6, Rbm6, Rgs7, Rhof, Rock2, RP23-414I24.11, RP24-96N12.4, Rsph10b, Sav1, Scd1, Scd3, Sdha, Sec24b, Sfxn1, Sik2, Simc1, Slc16a7, Slc1a3, Slc35a1, Slc44a3, Smarca2, Smarcc2,
Snhg11, Snrk, Sox5, Sp1, Sp110-ps1, Spart, Spata6l, Spmip4, Sqor, Srpk2, Stc2, Styxl1, Sult1a1, Syt14, Taf9b, Tcf7l2, Tgtp1, Thap2, Thbd, Thrsp, Timm21, Tmem260, Tmt1a, Tshz2, Ttc8,
Txnip, Uvssa, Vegfb, Vmn1r-ps128, Vnn3, Wdr19, Ylpm1, Zbtb37, Zfp109, Zfp14, Zfp174, Zfp267, Zfp445, Zfp617, Zfp641, Zfp68, Zfp809, Zfp960, Zfp965, Zfp970, Zfp975, Zhx2, Zkscan1, Zkscan8, Zmat1

Down-regulated or lower (250):
Gm28802, Vhl, Gpr50, Dpep2, Dhcr24, Shisa6, Thbs3, Prrx1, Nos1ap, Tril, Tnfrsf21, Tagln2, Slc2a10, H2az1, Kif21b, Slc48a1, C1qc, Aplnr, Cdkl4, Pla1a, Vwc2l, Pdlim7, Paqr7, Incenp, C1qa,
Hapln4, Ass1, Atp6v0a1, Ifi30, Eya2, Pak1ip1, Tfr2, Laptm5, Cacna1g, H2-DMb1, Ctsl, Kntc1, Slc36a2, F7, Irf8, Spdl1, Hba-a1, Pdxk, Myo1f, Daglb, Ltc4s, Nup210, Hmcn2, Tmem176a, Ubd,
Mcoln2, Plek, Trem2, Espl1, Lgals3, H3c3, Oxtr, H1f3, Rnf149, Ptprj, Gja1, Mthfr, Serpina3m, Arhgap11a, Tyrobp, Gm10108, Spats2, Ifitm3, Tmem86a, Col16a1, Smpd3, Cygb, Hbb-bs, Rab15, Ttyh2,
Rps7-ps3, Metrnl, Fstl1, Atp6v1b2, Itgb2, Psap, Clic4, Snx8, Ptgfrn, Pld3, Wfs1, Eps8l1, Islr, Epgn, Cfh, Pamr1, Tns3, Hba-a2, P2ry2, Col4a1, Id1, Rab11fip5, Isyna1, Gpc1, Limk2,
Ckap2l, Alox5ap, Hp, Metrn, Dbn1, Ctps1, Aurkb, Trp53inp2, Slc7a5, Evi2a, Lmo2, Sh3bgrl2, Pik3ap1, F10, Qsox1, Pde2a, Plau, Hexa, C1qb, Pdgfrb, Rnd2, Reep4, Ppic, H2ac11, Pea15a,
Tmem132a, Fcna, Kcnab2, Sh3tc1, Entpd2, Glyctk, Wbp1l, Mid1, Gm12435, Clec10a, Eln, Tpcn2, Pdgfra, Dnajc6, Ogdhl, Dpp4, Top2a, Cenpf, Gpr135, Nbl1, Pigs, Ripor3, Tmsb4x, Palld, Sh3tc2,
Bltp3a, Pabir2, Cpxm1, Col14a1, Tnfrsf12a, Card14, Fn1, Anpep, Lyz2, Rps27a, Rasgef1b, Grn, Slc43a2, Il13ra2, Nkiras2, Plekha6, Cd320, Slc6a6, P3h1, Steap3, Kifc1, Dnase2a, H2ac10, Adamts7, Ptprk,
Lgmn, Tent5c, Slc36a1, C1qtnf6, H1f4, Slc25a13, Itpk1, Pawr, Anxa8, Gcnt2, Pdpn, Itm2c, Sema3e, Irf5, Shroom2, AC149090.1, Bmp1, Vat1, Ccl9, Entrep1, Nhs, Slit2, Srxn1, Marcksl1, Prkch,
Lrp10, Itgad, Itga7, Dpysl3, Gm8203, Hmox1, Rab31, Lpar3, Flrt2, Hbb-bt, Mrc2, Timp1, Mki67, Lamb3, Gprin3, Mt2, Tekt1, Tph2, Krt79, H3c13, Atp1a1, Crlf2, Ncaph, Cenpe, Lcn2,
Myof, Dsg1b, Wnt2, Hspg2, Scamp5, Sdk1, Prps1, Ttc9, Col1a2, Plxnd1, C5ar1, Abhd2, Kif11, Lrg1, Prex1, Fam20c, Slc37a2, Tpx2, Brca1, Ubtd1, Ctsd, Rab38, Prss12, F13a1, Pcolce

Gene list: Subcutaneous Endothelial-Ago1-Knockout Ec-Ago1-Ko Littermates GSE136910 1
Study: GSE136910
